# CPC008 A375 6H-ncgc00182828-01-10.0

Organism: Homo sapiens
Source: Enrichr library LINCS L1000 Chem Pert
Set type: genes differentially expressed after treatment with a drug or compound
Resource: https://clue.io/

Up-regulated or higher (15):
DSP HSPA13 FGA BNC2 ELK4 NPHP4 CHD3 NR0B2 TMEM267 COCH C6orf62 DRD1 OR7C1 CBLL1 GRTP1

Down-regulated or lower (20):
TAPBPL TAF4 ARHGAP35 EN1 ELAVL1 CCDC22 DHRS2 ARHGAP33 EZH2 ANP32A KDM4B GINS2 CRYGB PRB1 ZRSR2 HEY1 BTF3P11 MPP3 ARHGAP25 CSGALNACT2
